Gene list: A549 TG101209 10NM 24H
Species: Homo sapiens
Database: Enrichr library Sciplex Drug Perturbation Signatures 2025
Set type: genes differentially expressed after treatment with a drug or compound
Resource: https://jaspar.elixir.no/

Up-regulated or higher (499):
HKDC1 PSMC5 GPR137B SEPTIN9 SPAG9 ADGRG6 GALNT10 RAB10 DST PCNX2 EEA1 CD109 SETD5 NIPSNAP1 BAZ1A SHCBP1 LARP1 DIP2C FANCM GABRB3 MAP3K20 MGST1 ALDH1A1 UPF2 BTBD7
SLCO2B1 FADS2 EPS8 FARSA ARFGEF1 MUSK EPB41L4A PRP4K NOLC1 P4HB MAP4K4 BASP1 NIBAN2 SRFBP1 AKR1C2 ATRX CDK5RAP2 ROCK2 GRAMD1A AHNAK2 DHX8 DSPP LARGE1 SETD3 IGF1R
PTPN9 POLA1 POLR2L EXOC4 UBTF AAK1 STAT3 NRCAM STAT6 COX6A1 CENPP PLD5 RPL22 EIF3E PRDX5 NKTR UBB LRPPRC TOP6BL ZC3H4 UMPS ABCF2 CSNK1G1 TK1 USP48
HSP90B1 ANXA2 PPP1R12A VCAN RANBP17 PTPRA PRKDC KIF3C CARHSP1 TCF7L2 DNAJA1 WNT7B TAF7 CDC123 SUPT5H KPNA1 RBBP8 SMYD4 AKR1B10 DPY19L1 NAMPT CCND1 TANGO6 MAP1B FNBP1
CTDSPL2 MXD3 MRRF NUCKS1 ENO1 VIM COPS6 PPP1R9A TSPAN15 CWC27 ANLN IGBP1 MYO9A EGLN1 SECISBP2L PTPN13 PARP1 ACLY OST4 TNFRSF10A ABCG2 KNTC1 COPS3 HSP90AA1 PLS3
PLOD2 SYNM TP63 SUSD1 CHD4 ACOX1 RPS27A KIF14 RPL18 TGOLN2 PRSS23 PUM3 UQCRH DNAJC7 MGME1 PCDHB16 RPLP1 PRRC2C GPS1 PA2G4 DDX6 IPO5 TMTC2 NCAPD2 MRPS34
HECTD4 BMPR2 KIF1B MORC4 UNC93B1 MTX2 GPR39 ARL2 ABL2 SLIT3 RBBP6 HDLBP CCDC186 FAM120A RPLP0 ITGB1 ZBTB38 TXNRD1 PTPN11 UTRN DHX9 ADAM9 STAT5B BAZ1B RAD54B
NUCB2 COL4A3 CTDSPL SPPL3 PHF3 SMARCA5 ADAM17 AGR2 ALDH3B1 GULP1 DHRS3 PRKACB CLU USP33 CERT1 SLC12A2 AREG PDZD8 MPRIP SRPK1 TPM4 SLC44A1 ALDH3A2 ZFHX3 KRT7
NCBP3 GSTO1 SERINC3 YLPM1 FTL KRT8 PHF20 ARL4C KIAA0232 SET GSE1 CTSD EDF1 DSTN CHPT1 GPRC5A KIF5B NUBPL GOLGA4 NEBL FRMD5 ATP5F1B TALDO1 ASPM GNB1
TKT ILF3 MPG TFPI2 NUSAP1 EIF5AL1 AHNAK GTF2I CMC1 CEP112 DHCR7 APRT CBX5 USP37 ARRB2 MAP3K2 SCD STXBP1 HSPA5 PKM NRIP1 GAB2 ZFP36L2 RPS2 THRAP3
TGFBI S100A6 CEP128 ARHGAP18 IGF2R CAPNS1 SETX SQLE POLK OSGIN1 TYW1B GRIN2D PGAP2 AP1G1 PRKCI ADNP ASTN2 UBC CPA6 RNASEH1 IP6K1 ABCC2 KDM5A RAP1GDS1 SND1
GINM1 EIF3A PPP2R5C EXT2 APLP2 SAMD8 DPP9 ARHGAP21 TPT1 ECPAS UTP18 CCDC14 DNAJC5 SPAG1 BLM SNRPB CTSH HNRNPC PTPN2 MAGT1 NPRL3 KDELR1 TFAP2A SON AEBP2
EPB41L1 TEX2 HSPA4 ANKRD11 SLC30A9 RTN4 PPP6R3 CHCHD3 ITPRIPL2 RUVBL1 FTH1 NUCB1 ARL8B GABPB2 CDC50A CD81 PFKP XRCC3 YWHAG SPTBN1 CS SAP30BP VPS72 ATP2C1 RPS21
SLFN5 ABL1 MYO1E YWHAB RPS7 CCNT1 XRCC5 LDHA NFE2L2 MKNK2 VGLL4 HIPK2 CADM1 MACF1 CRK PRPF40A CYTH1 SNTB2 MCPH1 SNX5 STRBP SEC23A SMC4 OGA CENPE
TP53 MYO1B ZNF235 RPS6 ATP2B1 KAT6A TAX1BP1 DEK AMFR PBX3 CALD1 ATG9A SRRM1 FKBP4 RBBP7 TET2 HNRNPL CDKL1 PPP1CB TOP2A UVRAG TUBB UCK2 GGNBP2 TULP3
RDX LARS2 HSPD1 CAPN2 DNMT1 TGFB2 ID1 RBL1 HNF1A AFTPH IRF2BP2 DCAF1 PPP1CA RNFT2 PSMD2 MYO19 SYT1 EIF3I NGLY1 KRT81 ALDH3A1 COA1 DLG1 HSD17B12 GLB1
RPL39 SYNGAP1 KRT18 PSMC3 ISG20L2 MRC2 METTL15 UCHL1 TASP1 BCOR MBOAT7 PTGES3 MRPL55 SREK1 TSG101 RPL12 CENPF PLP2 POLE2 BRCA1 CHAF1A CIZ1 PLCH1 ABTB2 CLASRP
AKR1C3 ANP32A H3-3B PUM2 PTPN21 ARHGAP24 CRLF3 S100A10 CLPX ATXN10 ITGAV PLEC RBM15 CUEDC1 CAP1 GRB2 IRS2 BICD2 TMPO PPP3CA TDRD3 GSTP1 CDK12 YWHAZ TULP4
PSMA7 NFIB EFCAB14 SLC3A2 USP9X GNAS RPRD2 COX6B1 SOS2 MORC2 SCAI NSRP1 UBL4A CPLX2 FOXN2 METAP2 CDT1 CEACAM6 HACD3 PFN1 UGGT2 WDR43 RRP36 PLIN3 MAP3K21
LIMS1 HMGA1 BTN3A3 EIF3H HADHA PLCE1 NR3C1 KTN1 TMPRSS4 PUS7 ZBTB7A TM4SF20 GAPDH DDX3X FAM234A MMS22L RPL4 MCM4 DBI KPNB1 CLTC CCDC137 UNKL MAGI3

Down-regulated or lower (499):
AATF, ABCC3, ABCC4, ACTR3, ACYP2, ADAMTS10, AFF4, AGAP1, AGFG1, AGO3, AKAP13, AKR1A1, AKT3, ALDH2, AMBRA1, AMOTL1, ANKIB1, ANKRD28, ANKRD40, ANKS1A, ANXA4, AP2B1, APBB2, APP, APPL2,
AQR, ARB2A, AREL1, ARHGAP26, ARHGAP5, ARHGEF2, ARHGEF28, ARHGEF3, ARIH1, ARMH3, ASH1L, ATE1, ATG4B, ATOSA, ATP6V0A1, ATP9A, ATRN, ATXN1, ATXN3, ATXN7L1, AUTS2, BABAM2, BAIAP2L1, BAZ2B, BCAS3,
BIRC6, BMPR1A, BMPR1B, BNIP2, BRWD3, BSG, CA12, CAAP1, CACNA1D, CACNB2, CACNG8, CAMK1D, CAMK2G, CAMKMT, CAMSAP2, CAPZB, CATSPERB, CAVIN1, CCDC91, CD63, CDC42SE2, CDK19, CDK6, CENATAC, CERS6,
CFDP1, CHFR, CHN1, CLASP2, CLDN2, CLIP1, CLIP4, CLMN, CLPTM1, CNKSR3, CNOT10, CNTN1, CNTNAP3, CNTNAP3B, COG4, CP, CPSF6, CPT1A, CREBBP, CSGALNACT1, CSNK2A2, CSTPP1, CTSB, CUX1, CYB5B,
CYBA, CYP24A1, CYP4F3, CYRIB, CYSTM1, DAPK1, DCDC2, DCLRE1C, DCP1A, DENND11, DENND4A, DENND5B, DLGAP3, DNAAF9, DNAJC1, DOCK5, DPY19L3, DSCAM, DUSP16, DUSP4, DYM, DYRK1A, EAPP, EDN1, EFNA5,
EGFR, EHBP1, EHMT1, EIF2AK2, ELF2, ELMO1, EML4, ENOSF1, ENSA, EP300, EPN2, EPS15, ERBB3, ERN1, ETFA, EVA1C, EXOC2, EXT1, EZR, FAF1, FAF2, FAM120B, FAM193B, FAM222B, FBXO11,
FCGBP, FDPS, FGB, FGD4, FGD6, FGG, FHIT, FN1, FNBP4, FNDC3B, FOXK1, FOXO1, FOXO3, FOXP1, FRMD3, FSTL4, FUS, GALNT15, GAREM1, GART, GATAD2A, GBE1, GCNT3, GJD3, GNB5,
GOLPH3L, GPATCH8, GPCPD1, GPHN, GRB10, GTF2IRD2B, HACD2, HDAC4, HDAC7, HERC1, HGD, HIP1, HM13, HNRNPF, HOOK3, IDH1, IGF2BP2, IGFBP4, IL1R1, INPP5K, IPO7, KANK1, KBTBD2, KCMF1, KCNT2,
KIAA1958, KIDINS220, KIF13A, KLF3, KLF5, KLHL23, KMT5B, KYNU, LAMB1, LDLRAD4, LGALS12, LGR4, LPGAT1, LPP, LRBA, LRMDA, LRRC23, LRRFIP2, LRSAM1, LTAP1, LUC7L3, MAML2, MAP3K14, MAP3K9, MAP4,
MAPK1IP1L, MAPK8, MECP2, MED13, MED13L, METTL8, MGLL, MGST3, MISP, MKLN1, MLLT3, MLPH, MORF4L1, MRPL13, MRTFA, MSI2, MTCH2, MUC5AC, MUC5B, MYADM, N4BP2L2, NBAS, NBEAL1, NCEH1, NCOA1,
NCOR1, NEDD4, NF1, NFAT5, NFATC3, NFIA, NINL, NPAS2, NR1D2, NR2F2, NRG1, NRP1, NUFIP2, NUP98, OLA1, OPHN1, OTUD7B, PALLD, PAN3, PAPPA, PARD3B, PARN, PARP4, PAWR, PBX1,
PCDH9, PCED1B, PCSK5, PDE10A, PDE3A, PDE6D, PDE7B, PDE8A, PDK4, PDS5A, PEAK1, PELI1, PEX14, PGK1, PHACTR4, PHC2, PHC3, PHF21A, PHIP, PHLPP1, PHYKPL, PI4KA, PIAS1, PIKFYVE, PKN1,
PLA2G4A, PLAUR, PLEKHA7, PLEKHH2, PLS1, PLXND1, PMEPA1, PMS1, PNISR, PNPT1, PON2, PPIB, PPP2R5E, PRKCA, PRKCSH, PRKD3, PRPF3, PSEN1, PSME4, PTK2, PTPN12, PTPN4, PTPRM, R3HDM2, RAB1A,
RAB3GAP2, RAB6A, RAD51B, RAD9A, RAI1, RAI14, RALGAPA1, RALGAPB, RAP1B, RAPGEF2, RARRES1, RASSF3, RBM25, RBM6, RBPMS, RC3H1, RCOR1, REEP3, REEP5, RFWD3, RFX2, RFX3, RHOA, RHOBTB1, RHPN2,
RICTOR, RNF216, RNPS1, RORA, RPL13A, RPL19, RPL23A, RPL30, RPL32, RPS14, RPS16, RPS19, RPTOR, RRAS2, RSF1, RTN4RL2, S100A4, SBNO1, SCAPER, SEC11A, SEMA3C, SETBP1, SFI1, SFXN5, SGMS1,
SH3PXD2A, SHANK2, SIK3, SINHCAF, SIPA1L3, SLC22A23, SLC22A3, SLC23A1, SLC25A16, SLC25A2, SLC25A36, SLC35D2, SLC35F3, SLC38A2, SLC7A1, SLC7A6, SLTM, SMAD3, SMARCA4, SMG6, SMIM14, SMURF1, SMURF2, SMYD3, SNRNP70,
SPATS2, SPICE1, SQSTM1, SRPK2, SSR3, STX5, STXBP5, SUPT6H, SURF4, SUZ12, SVIL, SYNJ2, TACC2, TANC2, TAOK1, TAOK3, TBC1D22A, TBC1D8, TBCD, TBK1, TBL1X, TCF12, TCF20, TEAD4, TFG,
TFPI, THSD4, THSD7A, TJP1, TLK1, TLK2, TMED10, TMEM117, TMEM135, TMEM156, TMSB10, TNPO3, TNRC18, TNRC6B, TNS3, TNS4, TOMM70, TRA2A, TRAK1, TRIO, TTC28, TXN2, TXNL4A, UBAP2, UBE2D2,
UBE2H, UBE2K, UBE3C, UBE4B, UBR4, UGDH, UNC13B, UNK, USP3, USP32, USP34, USP53, USP7, VASP, VCP, VEZT, VPS13B, VPS13D, VPS35L, VTI1A, WAC, WDFY1, WDFY3, WDR72, WWC1,
WWC3, WWOX, XPNPEP3, XPO1, YAP1, YIPF4, YWHAE, YWHAQ, YY1AP1, ZBTB1, ZCCHC7, ZDHHC20, ZEB1, ZFAND3, ZFC3H1, ZFP64, ZFR, ZFYVE9, ZMYM2, ZMYM4, ZNF254, ZNF518A, ZNF609, ZSWIM7
